BRD-K64890080_BI-2536_SKBR3_3_h_3.33_um
Homo sapiens, Harmonizome dataset LINCS L1000 CMAP Signatures of Differentially Expressed Genes for Small Molecules

Set type: small molecule perturbation
Association: gene-small molecule associations by differential expression of gene following small molecule perturbation
Measurement: gene expression by L1000 assay

Increased expression (90):
- TGM2 (transglutaminase 2)
- CST3 (cystatin C)
- ETV1 (ETS variant transcription factor 1)
- C3 (complement C3)
- MT1M (metallothionein 1M)
- TES (testin LIM domain protein)
- NR4A2 (nuclear receptor subfamily 4 group A member 2)
- SAT1 (spermidine/spermine N1-acetyltransferase 1)
- NTS (neurotensin)
- PLAU (plasminogen activator, urokinase)
- RGS1 (regulator of G protein signaling 1)
- SERPINF1 (serpin family F member 1)
- ANXA4 (annexin A4)
- KIF2C (kinesin family member 2C)
- SIK1 (salt inducible kinase 1)
- CASP3 (caspase 3)
- MS4A4A (membrane spanning 4-domains A4A)
- ATF5 (activating transcription factor 5)
- TNFAIP3 (TNF alpha induced protein 3)
- NR4A3 (nuclear receptor subfamily 4 group A member 3)
- HSPA1A (heat shock protein family A (Hsp70) member 1A)
- DNAJB1 (DnaJ heat shock protein family (Hsp40) member B1)
- MATN2 (matrilin 2)
- BTG1 (BTG anti-proliferation factor 1)
- FZD7 (frizzled class receptor 7)
- SRSF7 (serine and arginine rich splicing factor 7)
- TNC (tenascin C)
- CDKN1C (cyclin dependent kinase inhibitor 1C)
- MTSS1 (MTSS I-BAR domain containing 1)
- SERPINA3 (serpin family A member 3)
- PTGDS (prostaglandin D2 synthase)
- RSRP1 (arginine and serine rich protein 1)
- H1-2 (H1.2 linker histone, cluster member)
- CIRBP (cold inducible RNA binding protein)
- NFIL3 (nuclear factor, interleukin 3 regulated)
- ENPP1 (ectonucleotide pyrophosphatase/phosphodiesterase 1)
- HSPA2 (heat shock protein family A (Hsp70) member 2)
- H2BC7 (H2B clustered histone 7)
- ALDOC (aldolase, fructose-bisphosphate C)
- APOC2 (apolipoprotein C2)
- H2BC6 (H2B clustered histone 6)
- APOC1 (apolipoprotein C1)
- SLC19A2 (solute carrier family 19 member 2)
- IFI6 (interferon alpha inducible protein 6)
- HCLS1 (hematopoietic cell-specific Lyn substrate 1)
- JUN (Jun proto-oncogene, AP-1 transcription factor subunit)
- ATF3 (activating transcription factor 3)
- CAV1 (caveolin 1)
- DES (desmin)
- CD52 (CD52 molecule)
- NT5E (5'-nucleotidase ecto)
- SERPINB1 (serpin family B member 1)
- PAPSS2 (3'-phosphoadenosine 5'-phosphosulfate synthase 2)
- H2AC6 (H2A clustered histone 6)
- IFI27 (interferon alpha inducible protein 27)
- H2BC12L (H2B clustered histone 12 like)
- SCD (stearoyl-CoA desaturase)
- GPX3 (glutathione peroxidase 3)
- VAMP8 (vesicle associated membrane protein 8)
- GATM (glycine amidinotransferase)
- H2BC5 (H2B clustered histone 5)
- NPL (N-acetylneuraminate pyruvate lyase)
- INSIG1 (insulin induced gene 1)
- TIMP3 (TIMP metallopeptidase inhibitor 3)
- TKTL1 (transketolase like 1)
- DDIT4 (DNA damage inducible transcript 4)
- C1QB (complement C1q B chain)
- C1QA (complement C1q A chain)
- TIPARP (TCDD inducible poly(ADP-ribose) polymerase)
- TMEM45A (transmembrane protein 45A)
- H2BC9 (H2B clustered histone 9)
- TXNIP (thioredoxin interacting protein)
- CYBA (cytochrome b-245 alpha chain)
- VSIG4 (V-set and immunoglobulin domain containing 4)
- BHLHE40 (basic helix-loop-helix family member e40)
- CDKN1A (cyclin dependent kinase inhibitor 1A)
- TUBB2A (tubulin beta 2A class IIa)
- CLU (clusterin)
- HPGD (15-hydroxyprostaglandin dehydrogenase)
- FOSB (FosB proto-oncogene, AP-1 transcription factor subunit)
- ASMTL (acetylserotonin O-methyltransferase like)
- H2BC12 (H2B clustered histone 12)
- SRPX (sushi repeat containing protein X-linked)
- CFB (complement factor B)
- RAMP1 (receptor activity modifying protein 1)
- FABP5 (fatty acid binding protein 5)
- 1060P11.3
- ZFP36 (ZFP36 zinc finger CCCH-type)
- PLTP (phospholipid transfer protein)
- TCN1 (transcobalamin 1)

Decreased expression (36):
- CSGALNACT1 (chondroitin sulfate N-acetylgalactosaminyltransferase 1)
- XBP1 (X-box binding protein 1)
- CTDNEP1 (CTD nuclear envelope phosphatase 1)
- NUP62 (nucleoporin 62)
- PRKCH (protein kinase C eta)
- PCDH7 (protocadherin 7)
- WDR82 (WD repeat domain 82)
- EGFR (epidermal growth factor receptor)
- C2CD2 (C2 calcium dependent domain containing 2)
- HOPX (HOP homeobox)
- RRS1 (regulator of ribosome synthesis 1)
- HBB (hemoglobin subunit beta)
- GBP2 (guanylate binding protein 2)
- TRIB3 (tribbles pseudokinase 3)
- CA12 (carbonic anhydrase 12)
- ALCAM (activated leukocyte cell adhesion molecule)
- PRKCD (protein kinase C delta)
- GCLM (glutamate-cysteine ligase modifier subunit)
- RAB11FIP2 (RAB11 family interacting protein 2)
- RGS5 (regulator of G protein signaling 5)
- TCERG1 (transcription elongation regulator 1)
- IGFBP5 (insulin like growth factor binding protein 5)
- TNFAIP6 (TNF alpha induced protein 6)
- NRN1 (neuritin 1)
- GNAI1 (G protein subunit alpha i1)
- NEDD9 (neural precursor cell expressed, developmentally down-regulated 9)
- PEX11A (peroxisomal biogenesis factor 11 alpha)
- SLC35A3 (solute carrier family 35 member A3)
- RGS4 (regulator of G protein signaling 4)
- CCL2 (C-C motif chemokine ligand 2)
- SATB1 (SATB homeobox 1)
- S100A12 (S100 calcium binding protein A12)
- CASP10 (caspase 10)
- LIMCH1 (LIM and calponin homology domains 1)
- LRRC17 (leucine rich repeat containing 17)
- OPN3 (opsin 3)
